# EGR4

Organism: Homo sapiens
Source: CM4AI KOLF21J CRISPRi Gene Perturbation Atlas, Harmonizome

Up-regulated genes (237):
TPRX1, SLC16A11, PDXDC1, ERMN, CFAP206, PCDHGB4, IMPG1, MEI1, GRIN1, RBP4, CIDEA, MPL, AKR7L, SP6, VWF, CYP7A1, LRFN1, GIGYF2, TBX1, CACNA1S, TMEM121, CKB, CLDN9, CD22, COXFA4L3,
SLX1B, MSANTD2, LIMS1, HBE1, CDKN2A, EXTL1, LCP2, BTNL8, SIRPB2, DKK1, FOXI2, TNFSF10, ZNF534, PPIL2, PRDM16, NTRK1, TGM5, MKRN3, GTF2H4, CALR3, LAMC2, STAB1, MAGEA12, FGL1, CSNK2A2,
MYH15, POPDC2, CIBAR2, COPZ2, ADRB2, RAB38, NPPC, NUDT10, SCAPER, DCAF4L1, AURKA, CXCR6, CD96, IFIT2, CIITA, CDH1, FBLL1, NADK2, RBFOX3, REP15, NTSR2, ANKRD18A, EMP1, UBE2U, SAA2,
SPINT3, MDFIC2, NAT16, MYH8, GYPB, SMPD3, PLGLB2, FAM221B, SMIM47, HMX1, CDH10, CALHM1, CNTFR, EBLN1, GNAT2, COASY, HTR1B, HADHA, SLC7A9, SLAIN2, SLC6A13, YY2, ELOA, NIM1K, RGPD4,
SRA1, MDGA1, MROH6, SAMD4B, BLK, HIPK4, HILPDA, RAMACL, MPIG6B, TNR, TRADD, KMT2D, ITGB2, RTN4RL1, VWA7, GCNT7, RRP12, C22orf31, NMBR, CAVIN4, OR6J1, SLC22A13, GLS2, ADRA1B, DEFA5,
H2BC1, MLANA, LYRM2, SERPINB3, CD27, TNNT2, ITGB7, DAO, POTEJ, FCN1, CLN6, CDCP2, PTRH2, PHLDA3, ATP2B1, PLA2G5, CRTAM, IGFBP1, GALNT5, MIOX, MAGEA8, NEK7, RHOXF2, ODAPH, GRM6,
ITGAX, CSNK2A3, ROBO1, CERS3, RPL3L, GJB1, MYBPC3, NACC1, WNT16, PLCD4, SLC22A9, MINAR1, ITM2A, SLC35E3, CHRND, OTP, ARSF, GDPGP1, ANKRD27, HBZ, LRRC71, LYPD5, CFAP276, RBBP8NL, PLGLB1,
RPS27A, TBX10, SLC34A1, MUC19, NMRAL1, FOXG1, TBL3, MCHR2, B3GNT8, CIMIP7, FMO2, CCNE1, CCR3, CYSLTR1, SMPD1, TTLL8, NYNRIN, BRDT, OPRL1, DNASE1L2, ADTRP, GPR84, FAM131C, ZCCHC17, PGBD4,
SARNP, CD14, OR9Q1, CTSZ, FZD1, CCNI2, BIN2, ERV3-1-ZNF117, AHNAK, RUNX3, KRT72, PSD2, CPNE8, GABRR1, CIMAP1D, RIOK1, PRIM2, PCDHB13, ACTR3B, GALNT9, GMFG, KY, DHDDS, DOK7, EVPL,
NHEJ1, RIC8A, PAG1, IL19, CCDC122, GPD1, CHRNA6, LRRC24, TPRN, CSMD3, RAB8A, FJX1
